Organism: Homo sapiens
Source: Enrichr library HDSigDB Human 2021
Set type: gene signatures collected for Huntington's disease research
Resource: https://www.hdinhd.org/

Genes (107):
PLP1, FPGT, INSM1, PIGN, CEP97, TMEM278, CDC37L1, TRIM59, UHMK1, PLEKHA1, GJC3, GPHRB, DACT1, YPEL2, CD24, KMT5A, CNOT6, JAM3, TMCC3, ANLN, GAB1, CALB2, VANGL1, TSPAN2, LAMP2,
RDX, GPHRA, CLIC4, TMEFF2, ASPA, FAM177A1, ENPP4, PAPSS1, CFL2, SLC12A2, STXBP3, CHST3, FZD7, RCBTB1, LRP6, TGFA, ADIPOR2, ANP32E, MOBP, CDH19, NCOA6, CAV1, SCCPDH, PRPS2, CCP110,
EDIL3, MNS1, RBPJ, VPS4B, RNF13, EOMES, MTMR2, PPP1R15B, GNAI3, NELFE, CLK4, DEGS1, TUT4, ZIC4, MTUS1, FIP1L1, MAL, EMILIN2, SEMA4D, ARRDC3, PICALM, STRN, ENDOD1, MLLT10, WDPCP,
TMED2, PIGA, LIMA1, GOLGA7, NUDT4, NOM1, CFAP44, SNX33, BCAR3, SLC44A1, DAAM1, PAICS, NIPA1, DLK1, GNAI1, ERMN, IMP3, TRIM13, PTP4A1, PROM1, TRIM36, MAMDC2, METTL16, KAT2B, QKI,
NVL, SECISBP2L, CNKSR3, PSAT1, UFM1, CPOX, UGT8

Set: Genes Up-Regulated In Corpus Callosum Of BN Vs BACHD Mice PMID31015293
Study: PMID:31015293
